PRSS53
Homo sapiens, Harmonizome dataset CM4AI KOLF21J CRISPRi Gene Perturbation Atlas

serine protease 53 (NCBI Entrez Gene Database, 339105)

Set type: gene perturbation
Association: gene-gene perturbation associations by differential expression of gene A following perturbation of gene B
Measurement: gene expression by RNA-seq

Increased expression (197):
C2orf80, SPATA22, DUXB, IL5, ACER1, OR5M1, KCNV1, CYP2A13, SYT15, TXLNB, P2RX1, AREG, AMPD1, LOC122526780, PTCRA, AIPL1, OR13A1, PLAAT4, SP100, GJA4, ADRB2, BTC, TSSK4, SBK3, PLIN1,
MS4A4A, KNG1, COX4I2, PDE6C, PLCB3, TM4SF5, GPR22, TMEM151A, GRP, SLC39A12, CRYGA, LRRIQ4, ACTL7A, TMEM72, STEAP4, PCDHGB3, CACNG1, PTGER2, ADAMTSL5, TRPV3, POSTN, TAL2, MPL, LILRB5, FN3KRP,
SLC22A9, LOC124906892, SGF29, ADSS2, GNGT2, GBP6, ZG16, GOLGA7B, OR51M1, TINAG, STING1, HTD2, OR56B2, LY6S, SPDYE8, TMDD1, MAJIN, CFAP119, CCN5, GUCY1A1, PCDHGC4, TAS1R2, SASH3, MSX2, PTP4A1,
DSG1, EDAR, PCDHB12, PRB4, KLF17, FPR2, SCRT1, TLR6, PGLYRP4, PABPC3, CLDN22, CCR3, C1QTNF1, C1QL4, APOBEC1, REC114, GPR6, CDH19, CLK4, HSPB2, UTS2B, TSPAN32, KIF4B, PHACTR3, AKR1B15,
ITGB7, IGSF6, POTEI, ZC3H12D, RNF224, CHRFAM7A, SST, ERMN, BRWD3, UGT2B15, AQP7, MCCD1, S100A14, DQX1, HDAC9, DNAH12, MUC16, COMP, ZNF132, FBXO40, CLCA2, APOL3, GAD2, CLEC2A, LHX3,
POU4F1, MEPE, PODN, SGCG, SFTA2, EOMES, ARSH, FAM9C, GRIFIN, TMEM132C, ZNF648, NANOS3, SPNS3, CLEC1A, ATP6V0D2, NT5C1A, CLEC9A, KLHL10, RNF148, PPY, MSLN, LANCL3, SLC5A9, KIF19, C12orf42,
NOMO2, POMT2, CFDP1, NCDN, TMEM134, CERS1, LMNB1, ZNF296, MCRIP2, DPY30, SCNN1D, BTNL2, PXT1, THPO, HMBS, GRM4, CAMKK1, KANTR, RPRD1A, BNIP1, CHAF1A, MXRA7, HEXIM1, CDK5R1, TARBP2,
FAAH, IMMP1L, PAFAH1B3, LARS2, MFAP1, FIZ1, MACIR, C1orf52, ABI3, SLC47A2, ADORA2B, MIXL1, APOLD1, DHX36, G3BP1, CSPG5, MAML1, RCOR2, MRPL46, ARHGEF2, DSC2, RPS27L

Decreased expression (90):
- NOTCH4 (notch receptor 4)
- FUT9 (fucosyltransferase 9)
- DNAAF19 (dynein axonemal assembly factor 19)
- HPD (4-hydroxyphenylpyruvate dioxygenase)
- PTH2 (parathyroid hormone 2)
- GPR68 (G protein-coupled receptor 68)
- TP53INP2 (tumor protein p53 inducible nuclear protein 2)
- P2RX7 (purinergic receptor P2X 7)
- MEIS2 (Meis homeobox 2)
- MTR (5-methyltetrahydrofolate-homocysteine methyltransferase)
- COL14A1 (collagen type XIV alpha 1 chain)
- RIN3 (Ras and Rab interactor 3)
- GORASP2 (golgi reassembly stacking protein 2)
- TMPRSS12 (transmembrane serine protease 12)
- IZUMO3 (IZUMO family member 3)
- PRSS53 (serine protease 53)
- ACSM1 (acyl-CoA synthetase medium chain family member 1)
- POTEJ (POTE ankyrin domain family member J)
- LRRC63 (leucine rich repeat containing 63)
- CYP2C19 (cytochrome P450 family 2 subfamily C member 19)
- ACADL (acyl-CoA dehydrogenase long chain)
- EMCN (endomucin)
- IL22RA1 (interleukin 22 receptor subunit alpha 1)
- CABP4 (calcium binding protein 4)
- TGFB3 (transforming growth factor beta 3)
- FGF21 (fibroblast growth factor 21)
- GOLGA8K (golgin A8 family member K)
- PTPN22 (protein tyrosine phosphatase non-receptor type 22)
- LDLRAD2 (low density lipoprotein receptor class A domain containing 2)
- SRL (sarcalumenin)
- CTXND1 (cortexin domain containing 1)
- PEAK3 (PEAK family member 3)
- NDP (norrin cystine knot growth factor NDP)
- AJM1 (apical junction component 1 homolog)
- TMPRSS7 (transmembrane serine protease 7)
- CCDC27 (coiled-coil domain containing 27)
- PCDHGA9 (protocadherin gamma subfamily A, 9)
- BNC1 (basonuclin zinc finger protein 1)
- FCGR2A (Fc gamma receptor IIa)
- CHRD (chordin)
- LOC390937
- RBP2 (retinol binding protein 2)
- FARSB (phenylalanyl-tRNA synthetase subunit beta)
- NATD1 (N-acetyltransferase domain containing 1)
- RNF19A (ring finger protein 19A, RBR E3 ubiquitin protein ligase)
- TPM4 (tropomyosin 4)
- SLC8A3 (solute carrier family 8 member A3)
- AARD (alanine and arginine rich domain containing protein)
- C7orf25 (chromosome 7 open reading frame 25)
- CCDC178 (coiled-coil domain containing 178)
- NR1I2 (nuclear receptor subfamily 1 group I member 2)
- C6orf163 (chromosome 6 open reading frame 163)
- HDHD2 (haloacid dehalogenase like hydrolase domain containing 2)
- RASSF4 (Ras association domain family member 4)
- ERBB3 (erb-b2 receptor tyrosine kinase 3)
- WDR41 (WD repeat domain 41)
- NAMPT (nicotinamide phosphoribosyltransferase)
- STMN2 (stathmin 2)
- FNDC3A (fibronectin type III domain containing 3A)
- SINHCAF (SIN3-HDAC complex associated factor)
- PSMA6 (proteasome 20S subunit alpha 6)
- DNMBP (dynamin binding protein)
- BCL2L10 (BCL2 like 10)
- PLCH1 (phospholipase C eta 1)
- S100A16 (S100 calcium binding protein A16)
- ARAP1 (ArfGAP with RhoGAP domain, ankyrin repeat and PH domain 1)
- RWDD4 (RWD domain containing 4)
- CALY (calcyon neuron specific vesicular protein)
- TMED6 (transmembrane p24 trafficking protein 6)
- CACNA1I (calcium voltage-gated channel subunit alpha1 I)
- CTXN1 (cortexin 1)
- BOD1L1 (biorientation of chromosomes in cell division 1 like 1)
- CNBD2 (cyclic nucleotide binding domain containing 2)
- TXNRD2 (thioredoxin reductase 2)
- MPI (mannose phosphate isomerase)
- GPR173 (G protein-coupled receptor 173)
- PRDM10 (PR/SET domain 10)
- SNRK (SNF related kinase)
- TUB (TUB bipartite transcription factor)
- ASB18 (ankyrin repeat and SOCS box containing 18)
- MOV10 (Mov10 RNA helicase)
- ZHX2 (zinc fingers and homeoboxes 2)
- LRRC8E (leucine rich repeat containing 8 VRAC subunit E)
- SUOX (sulfite oxidase)
- CDK11B (cyclin dependent kinase 11B)
- MED11 (mediator complex subunit 11)
- MON2 (MON2 regulator of endosome-to-Golgi trafficking)
- COPS7B (COP9 signalosome subunit 7B)
- LYG1 (lysozyme g1)
- PON3 (paraoxonase 3)
